Organism: Homo sapiens
Source: Harmonizome dataset NIBR DRUG-seq U2OS MoA Box Gene Expression Profiles
Set type: drug perturbation
Association: gene-drug perturbation associations by differential expression of gene following drug perturbation
Measurement: gene expression by RNA-seq

Increased expression (3):
TMEM258, PSMD12, BLOC1S1

Gene list: AE-38-QT35_1uM
Dose=1uM, ML324, KDM4E targeting KDM4E (Novartis, 44143209)
Link: https://pubchem.ncbi.nlm.nih.gov/compound/44143209
